# BRD-A13133631_FLUOROMETHOLONE_A549_6.0_h_10.0_um

Organism: Homo sapiens
Source: Harmonizome dataset LINCS L1000 CMAP Signatures of Differentially Expressed Genes for Small Molecules
Set type: small molecule perturbation
Association: gene-small molecule associations by differential expression of gene following small molecule perturbation
Measurement: gene expression by L1000 assay

Increased expression (61):
- 1060P11.3
- ACSL1 (acyl-CoA synthetase long chain family member 1)
- AMD1 (adenosylmethionine decarboxylase 1)
- ANO1 (anoctamin 1)
- AQP1 (aquaporin 1 (Colton blood group))
- ARG1 (arginase 1)
- BTBD3 (BTB domain containing 3)
- CALD1 (caldesmon 1)
- COX7A1 (cytochrome c oxidase subunit 7A1)
- CPM (carboxypeptidase M)
- CRISP3 (cysteine rich secretory protein 3)
- DUSP1 (dual specificity phosphatase 1)
- E2F2 (E2F transcription factor 2)
- FKBP5 (FKBP prolyl isomerase 5)
- FOLR1 (folate receptor alpha)
- FOXO1 (forkhead box O1)
- GBP1 (guanylate binding protein 1)
- GLUL (glutamate-ammonia ligase)
- HBB (hemoglobin subunit beta)
- HLA-E (major histocompatibility complex, class I, E)
- HOXB2 (homeobox B2)
- IL1R1 (interleukin 1 receptor type 1)
- IRS2 (insulin receptor substrate 2)
- ITM2A (integral membrane protein 2A)
- KLF2 (KLF transcription factor 2)
- KLK10 (kallikrein related peptidase 10)
- KRT14 (keratin 14)
- KRT17 (keratin 17)
- KRT5 (keratin 5)
- LCN2 (lipocalin 2)
- LOX (lysyl oxidase)
- LTF (lactotransferrin)
- MBP (myelin basic protein)
- MME (membrane metalloendopeptidase)
- MSMB (microseminoprotein beta)
- MSX1 (msh homeobox 1)
- MT1X (metallothionein 1X)
- NFKBIA (NFKB inhibitor alpha)
- OLFM1 (olfactomedin 1)
- PDZK1 (PDZ domain containing 1)
- PER1 (period circadian regulator 1)
- PRKCH (protein kinase C eta)
- RDH11 (retinol dehydrogenase 11)
- RGCC (regulator of cell cycle)
- RGS1 (regulator of G protein signaling 1)
- RGS4 (regulator of G protein signaling 4)
- RRAGD (Ras related GTP binding D)
- S100A2 (S100 calcium binding protein A2)
- S100A9 (S100 calcium binding protein A9)
- SCGB1D2 (secretoglobin family 1D member 2)
- SCGB2A1 (secretoglobin family 2A member 1)
- SDC2 (syndecan 2)
- SERPINE1 (serpin family E member 1)
- STOM (stomatin)
- TACSTD2 (tumor associated calcium signal transducer 2)
- TFAP2B (transcription factor AP-2 beta)
- TPD52L1 (TPD52 like 1)
- TSC22D3 (TSC22 domain family member 3)
- TWIST1 (twist family bHLH transcription factor 1)
- TXNIP (thioredoxin interacting protein)
- ZFP36 (ZFP36 zinc finger CCCH-type)

Decreased expression (55):
- KRT7 (keratin 7)
- WSCD1 (WSC domain sialate O sulfotransferase 1)
- AKR1C3 (aldo-keto reductase family 1 member C3)
- SHTN1 (shootin 1)
- PDE4B (phosphodiesterase 4B)
- RFC5 (replication factor C subunit 5)
- ST3GAL5 (ST3 beta-galactoside alpha-2,3-sialyltransferase 5)
- DNAJB6 (DnaJ heat shock protein family (Hsp40) member B6)
- HEBP1 (heme binding protein 1)
- PAWR (pro-apoptotic WT1 regulator)
- CXCL1 (C-X-C motif chemokine ligand 1)
- FABP4 (fatty acid binding protein 4)
- CDKN1B (cyclin dependent kinase inhibitor 1B)
- CYBA (cytochrome b-245 alpha chain)
- PIN1 (peptidylprolyl cis/trans isomerase, NIMA-interacting 1)
- TXNL4B (thioredoxin like 4B)
- FKBP11 (FKBP prolyl isomerase 11)
- CRELD2 (CRELD disulfide isomerase 2)
- CLU (clusterin)
- C2CD5 (C2 calcium dependent domain containing 5)
- SEL1L3 (SEL1L family member 3)
- TIMM17B (translocase of inner mitochondrial membrane 17B)
- HHEX (hematopoietically expressed homeobox)
- AKR1C2 (aldo-keto reductase family 1 member C2)
- CYP24A1 (cytochrome P450 family 24 subfamily A member 1)
- AKR1B10 (aldo-keto reductase family 1 member B10)
- TNFAIP8 (TNF alpha induced protein 8)
- ASPH (aspartate beta-hydroxylase)
- UGDH (UDP-glucose 6-dehydrogenase)
- SOX11 (SRY-box transcription factor 11)
- CELF2 (CUGBP Elav-like family member 2)
- IGFBP3 (insulin like growth factor binding protein 3)
- PON2 (paraoxonase 2)
- PROM1 (prominin 1)
- MZB1 (marginal zone B and B1 cell specific protein)
- C6orf62 (chromosome 6 open reading frame 62)
- PLK2 (polo like kinase 2)
- MARCKS (myristoylated alanine rich protein kinase C substrate)
- PLS1 (plastin 1)
- MBOAT7 (membrane bound acylglycerophosphatidylinositol O-acyltransferase MBOAT7)
- KYNU (kynureninase)
- DNAJC12 (DnaJ heat shock protein family (Hsp40) member C12)
- RXYLT1 (ribitol xylosyltransferase 1)
- TM9SF3 (transmembrane 9 superfamily member 3)
- IL6 (interleukin 6)
- PPP1R3C (protein phosphatase 1 regulatory subunit 3C)
- CCL2 (C-C motif chemokine ligand 2)
- ADGRG6 (adhesion G protein-coupled receptor G6)
- TGFBI (transforming growth factor beta induced)
- CXCL12 (C-X-C motif chemokine ligand 12)
- EPN2 (epsin 2)
- FOSL1 (FOS like 1, AP-1 transcription factor subunit)
- TLK2 (tousled like kinase 2)
- AKR1C1 (aldo-keto reductase family 1 member C1)
- IGHD (immunoglobulin heavy constant delta)
